Organism: Homo sapiens
Source: Enrichr library HDSigDB Human 2021
Set type: gene signatures collected for Huntington's disease research
Resource: https://www.hdinhd.org/

Genes (1684):
APBB1, ZFTA, FIRRE, GFRA4, CNOT12, TUBB, OPRL1, EID1, SLC19A1, QARS1, CCDC87, LCA5, ZDHHC2, CCDC22, SNX4, RAB22A, ZNF205, CARMIL3, OTUD7B, RBBP5, FTCD, JAKMIP3, FBXO44, ITGAV, BCAS3,
RNF38, DYNLT1, CHIT1, PKDCC, RAB33A, PRKCQ, HIGD2A, VILL, PTPRH, SCN9A, TMSB4X, GULP1, DSCAML1, TNFRSF13C, MPV17L, PCDHA11, NSUN7, ATP6V1G2, IPO5, PCDHB12, SMC2, HLCS, RGMB, RPAP2, CCDC43,
CTSZ, CCDC71L, FOXRED2, ZRSR2, AP3M2, CTXN2, NFYB, COMMD1, TMEM91, MINPP1, HSPA2, MAP2, SEC22C, KIF6, SLITRK5, KLHL14, DPYSL4, AKR1E2, COL9A2, CBLB, SMIM30, ADGRA3, PIM2, HTR2C, CDC50B,
PPFIA2, KLHL13, HAS1, CYS1, UST, SNX10, PSAP, CDKL4, RBBP7, ARHGDIA, CDIPT, ZNF841, TMEM183BP, STX1A, RGSL1, CHD5, DCUN1D4, ENKUR, COX19, REV3L, TRIQK, CADM3, MRPL24, PTPRA, DCAF4L2,
ZNF267, UBA2, ECE2, SGO2, SLC37A1, DCDC2, AIM2, SPATA7, CLCN7, PSMB10, ORMDL1, GOLGA7B, EMX1, CDH15, TMEM237, ZFP30, KIFBP, NMT1, CERS4, B9D1, ABCB10, BMI1, SERPINA3, GPR101, WWC2,
HCN3, BRINP3, TMX1, LENG9, CC2D1A, ZNF354B, DNAJC30, TARBP2, DOCK11, BEX3, HK1, CETN2, SMIM24, CCDC57, FAM241B, CACNA2D1, DMRTC1B, FDPS, SUPT20H, CHST3, SETD1B, POLR3A, JPT1, ATCAY, DSG1,
ROBO2, ATP6V1D, ATR, MRPS34, E2F3, WASHC5, MGAT4C, ZNF274, PEX11B, NLGN2, ALAD, FLOT1, SLC16A2, PARPBP, NIPSNAP1, PSMD1, DLG1, RPRM, SPC24, HDAC2, COL11A1, VMA22, CPOX, SRP14, DGCR2,
KPNA4, RGS19, CLVS2, COG5, RAD50, PCDHB16, GPR149, EIF3D, PRMT2, ZSWIM9, RDH11, PCGF2, DKKL1, CEP135, PDGFC, TIGAR, ARMCX6, DGKE, SLCO5A1, GNG4, NFXL1, KIAA0825, RCAN3, SLC45A3, BPNT1,
RACGAP1, ASTN1, CORO1A, FTO, EXOSC8, KIF9, PCNP, ABL1, SERINC1, NUDT10, UFD1, NFE2L3, FLNC, CDIP1, RNF167, ZNF667, PITHD1, SHLD2, PROB1, RLN2, ISOC1, ZSCAN18, CCDC138, PCDH11X, CFAP61,
ASL, MAPK8IP2, DDX39B, KLHL1, HHIPL1, EFNB1, TRUB2, PHC1, COMMD3-BMI1, HOXC4, DCAF12L1, PPP6R2, RNF217, GFPT2, MICU3, CEP164, FBXO25, SRPK3, CHDH, CXXC4, CKS1B, TEN1, STRIP2, CYB561, GPR108,
SYN3, AFMID, TMTC1, ARHGEF28, TMC3, TMEM196, NXPE4, MNT, ROBO1, TMEM183A, TMEM59L, BTRC, BAZ2B, NSG2, CEROX1, GPI, MACROH2A2, ATP6AP1L, TMEM9, EPHA5, PCDHB10, ZNF239, HM13, RDH12, AKR1A1,
METAP2, RPS6KA6, ZNF316, SYP, NCEH1, CDKN2A, EFCAB5, ZNF287, CLN3, MARCKSL1, NCKIPSD, KDM1A, IL17RB, MED12, EIF4B, OMG, ANKDD1A, PSMD6, DHX57, ADAMTSL1, KRT12, CADPS2, WIZ, PODN, SSR4,
MORF4L1, LYSMD1, USP24, CTPS1, SEPTIN8, PCDHB14, CIBAR1, PRPSAP1, HNMT, UPF3A, LDLR, ZFP64, GRID2, TRIM7, ZKSCAN2, GSTP1, POLR2D, PEX10, FNDC3A, RNASET2, POLR2A, CHMP1B, BASP1, RELB, EXOC4,
GPSM2, LRRC28, IMPDH2, PCDHB8, RCOR3, MICOS13, RRP15, RRP1, CHRNB4, VSTM5, LUC7L3, AAGAB, CFAP36, YKT6, ATP6V0C, BTF3, REST, EXOC6, SEMA4F, MOGS, STARD7, GRHPR, PRKAR1B, HOOK2, RHNO1,
PCDHB7, TMED8, MICAL1, SEMA3A, ANP32D, ANXA7, WRN, SUSD1, VXN, USP22, NCAM1, LYPD6B, NAGK, DENND1A, THRA, CCDC112, GUF1, MSRB2, TTLL1, PEX26, MPPED1, LORICRIN, HDAC7, PRKACB, NPHP1,
TADA2A, LRFN2, NXPH4, BCL11A, ZNHIT2, CNNM3, AMMECR1, DDIAS, ELAVL3, PRUNE1, CCDC39, MOB3B, RIMBP2, IGBP1, SMIM10, CCN3, GLRA2, MLLT11, RLN1, SLIT1, FBXO6, HDAC1, SLC31A2, TPX2, ATP2B4,
MRI1, TRPM7, DCAF4L1, RFC3, ZFAS1, HIGD2B, DBNL, QSOX2, SACK1B, NALCN, SNRNP70, TPRG1L, MAP3K21, NUDCD3, NOL3, POMGNT1, PXN, CACNG8, CDKN2C, THTPA, TMC6, GABARAPL1, RUFY1, STXBP2, KDM5B,
FTSJ3, PAPSS1, MRAP2, TCEAL3, ALOXE3, AATF, FER1L5, RAB4B, SUMO2, FBXO34, CAMSAP3, TLCD5, LY6H, WDSUB1, SEMA3F, KDM6B, CPNE6, MEX3A, LY6G6E, KRT20, LRIG2, WDR6, FUBP3, UROS, PKD1L3,
ACTR5, ANP32A, NSFL1C, PCDHB4, ZNF324B, PLEKHH2, SMPD1, GNPDA1, ZNF23, RAB3B, DYRK2, ARMCX5-GPRASP2, NLN, ANTKMT, TEKT2, TMX4, OS9, TOMM34, PRKDC, KCNT2, NAP1L2, SRP54, DSG2, GPM6A, AVL9,
SLC2A14, CDO1, NCAPH, TSNAX, ACOT1, SLC4A10, SNHG11, SIRPA, KANSL1, TUBB2B, CDKL2, MORN4, RUNX2, ZNF184, PPP6C, B3GALNT1, NPR2, RXFP1, GABRB3, PLAA, KIFAP3, RDX, HIP1R, FLT3LG, ABCA8,
ACVR1B, BNIP1, MYADM, SIRAL2, TCF12, RASA3, SLC25A52, INSYN2B, ARMCX2, GPD1L, PARM1, PLA2G4E, SPRYD3, POFUT3, CDC23, B4GALT7, GPBP1L1, RNF168, CIRBP, FAT1, RAB9B, GNG11, OGFOD1, DRC4, JAKMIP1,
AIDA, ACSL1, RCC1L, ZSWIM7, TMEM175, STRADA, MTARC2, WDR35, AGBL4, AMN, OSBPL10, BAHCC1, AMER3, CSRNP3, KCNH8, FAH, VAC14, SSR1, NUP133, SMARCA1, SLC25A16, TRMT6, ZNF836, LONRF2, ANAPC5,
HJURP, ERCC5, ZNF251, ARPC5, EXOSC2, HOXC5, CYB5B, IK, TBCA, SELENOW, TSIX, KIFC2, ZNF418, PMM2, VCP, PLXNA3, TAF9B, LGI1, NSL1, PPOX, TNR, AMFR, PVR, MMAB, ARFGAP1,
ZNF641, MGARP, BSCL2, ZYX, IFT88, ZMAT1, CACFD1, ABCA1, TAF9, NDUFV3, STIM1, THOC2, MORC4, FTL, DCP1A, ERP29, HTR5A, DOC2A, PLPP1, PCDH19, SLC30A10, CPT1C, GPC4, LRCH2, MDP1,
NOVA1, TFPT, HAUS7, HES6, SLC25A11, TMEM68, TAF2, KLHL4, CDON, CDH18, ZFP28, NUDT11, ZCCHC18, TRAPPC1, SNUPN, ABCB1, ZNF483, GSE1, KCTD8, GAPVD1, UEVLD, APEX1, QPCTL, N4BP2, OVOL2,
PCLO, SH3BGRL, STOML1, LIN28B, SOS2, IFT22, TRHDE, RAE1, RPGR, CAND2, AHSA2P, CSNK1D, OLFML2B, SLITRK3, SUMO3, PPP1R3F, FBXL6, GRIP1, DSEL, DDX54, ZNF334, CEP170, EEFSEC, CCDC71, UBXN1,
DZIP1, MGAT2, RBM43, TCEAL5, NR3C2, CCT6A, AQP11, CNTN6, ZWILCH, PNN, SORD, BLCAP, CDC26, NONO, BBX, RAB44, ERAP1, GRK6, L3MBTL2, TRNAU1AP, IPCEF1, PARP11, WDR73, CDH22, GRM8,
WDR25, CEP68, GNG10, PSME1, RAB34, TNFAIP3, ZRSR2P1, STX12, TUBB2A, TCEAL9, SAMD14, CHMP6, SLC16A11, OGT, CD82, DIS3L, SNRPB, SRP19, ATP6V1B2, SATB1, SEMA4D, SKOR1, PGRMC1, ACY3, DIAPH1,
TRAPPC9, SAR1A, GALK2, SHMT2, TBC1D22B, TEKT5, ATP6V0E2, ENSA, KHDRBS2, TAC1, USP47, ZCCHC3, BEGAIN, TSHR, DCAF4, BEX4, COL17A1, SPDYA, FEZ1, TENM3, MID2, PASK, GABARAPL3, SRPRB, LDHA,
SIMC1, PCDHB6, XPOT, ATP6V0A1, LRRC8D, ONECUT1, TMEM40, MAP7D1, QPCT, GNA11, CMIP, TBCCD1, ESR1, SPAG6, WSB1, CNTLN, CUL5, RASAL1, ONECUT2, ANLN, ANAPC1, GNAQ, ERI2, BRCA1, ATF3,
KLHL23, CNRIP1, DUSP26, DIPK2A, EEF1A1P5, FEM1A, CORO1C, FAIM2, KDELR1, DUSP23, DCAF12L2, ACSL5, MEG8, ARHGEF25, LURAP1, TCFL5, GLG1, TMEM268, MICU2, GRIK4, SH3YL1, STX17, ZNF8, WDR43, CCDC127,
CENPE, NDRG3, CENPL, RAD18, TPBG, LPCAT1, SNRNP48, ARHGDIG, INTS6, SERPINB8, SPR, PCDHB2, SNHG16, CDCA2, TIMM29, ARF1, TRPC4, RAB43, HARS1, KAZALD1, RBM38, GPR173, EIF6, GLYR1, NPY1R,
PNCK, TMEM132D, SLC35F5, FAM117B, JMJD4, NKPD1, IGBP1C, IFT38, ETS2, RALYL, CTTN, IFNGR2, UBA1, BRD9, SNRNP25, PSMC3IP, PRDX2, EIF2AK4, ZCCHC17, WDR45B, TMSB15A, LCMT1, CYTH2, PLK4, BEND4,
TMEM50A, TBCB, ZCCHC2, PDE1A, TMEM62, INTS2, TATDN2, SETX, CYB5R1, PIK3R1, PLD6, TBC1D9B, DNAJB6, RXYLT1, PCYT1B, MPHOSPH6, POP4, FAM3C, PPP1R3E, HCFC1R1, GRIA1, ZC2HC1A, INTU, PRIM2, KLC1,
PFKFB4, CCDC32, BCAP29, TRIM32, DNAJC18, APLP1, SEC61A2, PAF1, SLC16A14, KBTBD7, SLIT2, NUP210, ATP5IF1, CRHBP, ZNF777, MARCHF6, BEX2, TMSB10, EEF1A1, KLHDC8B, KPTN, PLPPR2, ATP6AP1, CUL4A, COMMD8,
CYP4X1, RNASEH2B, FBXO21, TM7SF3, TSPAN31, CLDN14, DEDD2, SH3BP5, DNAL1, ADGRE1, ARL4A, TNIP3, ZC3HAV1L, SUPT16H, RNF208, PEBP1, KLHDC10, ETFBKMT, WT1, BUB3, NOP14, SCAF4, ANKRD61, FRY, CLSTN1,
WDR26, VMAC, ARPC1A, PCDH11Y, SPINT2, STAG2, METTL27, MSL3, XPO6, BZW2, NIPSNAP2, ADAMTSL2, FANK1, LMAN2L, TOPORS, BCL7A, ROGDI, ICA1, TIMP2, LRRC55, MEA1, PA2G4, RTN1, TET2, MARCHF9,
VWA5B2, LRRC4, TAOK3, PNMA8A, MIDEAS, PCCB, RAB39A, CHAF1A, SSX2IP, MAN1B1, ITK, POFUT1, FGFR4, ZNF618, SOX11, CHMP2B, RTL8B, CBX4, KLHL12, MAP2K3, TPM3, AGK, TMEM245, PLAGL2, FXYD6P3,
FEZF2, TRO, ATP6V1A, GMPR2, LDB2, LRRC9, SMIM10L2A, DPH3, GNAI1, RNASEK, RHBDL1, PRAF2, DCBLD1, ERCC3, FOXP4, TMPRSS5, PCDH10, SAP130, CFL1, CTSV, PCDHB5, PRIM1, PCDHB11, STIMATE, FKBP15,
RINT1, GPR85, TPD52, LETM1, SLC2A3, CHPF2, SNX7, NICN1, TEX9, UBE2I, ZNF7, THYN1, DGKD, EID2, LPL, LTK, SLC26A6, TMEM254, OXTR, SKAP2, CNTNAP5, KIF26B, CATSPERG, MMS22L, NPY,
FAM131A, NEUROD2, ZNF764, UQCC3, RGS13, TRIM17, GPRASP1, MIR22HG, NYAP1, VWCE, SFMBT2, EXD2, AHRR, HP1BP3, STAT4, LRRN3, RANBP17, TK2, RTN4RL2, KLHDC9, GNPTAB, PIP4K2C, SND1, ARMC10, SIDT1,
SEMA4A, HDHD3, SMUG1, PHF20, PTP4A3, FAM169A, ZFP90, CPNE8, NINL, PSMF1, PTPRF, ZNF878, KIAA1328, NIPAL3, KIRREL1, CNTRL, EXPH5, STXBP6, GIPC1, COL9A3, LRCH4, GNAI2, TWSG1, GALNT16, NEURL1B,
TNNT2, BDH1, ACAT1, TCEAL8, ENPP6, KCNG1, NUDT16, KMT5B, TAGLN3, SLC9A6, RALGPS1, CAPRIN2, PRSS12, RPL3, RSPO2, RBBP4, TATDN3, GRB10, WDPCP, AHI1, LARP6, KCNU1, NBDY, NUCB1, CHD3,
HNRNPR, ACOT2, SSPOP, UBE2L5, LRRTM4, GK5, SMIM10L2B, MAP3K7, SYCP2L, HTRA2, COQ10A, LANCL2, ECHDC2, GDA, LIPG, EDA, CACNA1B, SLC25A19, SNX19, MIEF2, PRSS16, CCHCR1, SPIRE2, MARCKS, PCDHB13,
SIRPB1, MLH3, MBOAT7, KIF7, ABCF2, ELOA, CCDC116, CEP70, THBS1, TNNI1, NPDC1, RUSF1, CCDC148, TRAPPC2L, POGZ, SCAPER, BPTF, SURF2, NR4A2, SDCCAG8, CD2BP2, GTF2H5, LMO3, MCM9, SYDE2,
TMEM132C, PSAT1, DLG3, PANX1, TSEN15, HNRNPH2, ZSCAN21, GDI1, CSMD2, SLC17A5, TMEM43, FLOT2, SULT2B1, OTUB1, CTNNBL1, ATAT1, VSTM2L, ATIC, WTIP, HHIP, WWP2, ABHD14B, CCDC177, C1QTNF6, GSPT2,
PLXNB3, PLEK, ZNF512B, FILIP1, PDZRN3, CYB5R3, ADAMTS6, B3GAT1, NFRKB, EPHB6, ATP10B, STUM, PRKAB2, NOL6, SSTR2, ITGA2B, SLC16A3, HMGN3, SIRPG, CCSAP, DUS2, SQSTM1, PSMA5, ZNF25, OLFM2,
B4GALT6, GAP43, GSTO1, SAP18, FAM53C, GPRIN1, COL6A2, UCKL1, CCDC157, PIK3R3, ZC3HC1, LMLN, ATG9A, TSPAN15, PRPF40A, MED11, TMEM130, POU4F1, CORO7, MECP2, SUV39H1, ARHGAP15, BCORL1, IDS, HTR1A,
DIDO1, ECI2, SVOP, GPR45, CCDC142, CERS5, ZNF235, FAM181A, IFNLR1, DDX5, NFYC, ARL16, NOPCHAP1, PCDH15, ZNF324, HSBP1, DCAF5, PLEKHA2, MTFMT, TCERG1, EID2B, USP25, RHOF, ZBTB6, SLC35E3,
RPS20, GINM1, CEP97, COG7, RALGAPA1, PCDHB15, NPAT, HDAC6, COL5A2, PKIA, SYN1, RTL8A, HNRNPL, BEND3, SYN2, NLGN3, GPRASP2, ZWINT, TUBGCP2, SLC25A51, PAM, SERP2, ANKRD45, NELL2, TGFB1I1,
VPS37D, KLHL26, ADAT2, TRIM68, SMPDL3B, PLA2G4A, PTPRR, RASL12, VPS33A, PNMA1, POLR1A, POLE, FBL, TMUB1, LAMP5, TSEN34, DEGS1, L3MBTL3, PPP2R1A, SLC52A2, MRO, MIAT, KDM4C, UBXN7, KCNQ4,
NUDT6, PRRC2C, USP11, CTC1, SNX17, PPM1G, ZNF358, SLC22A17, TRIM71, GMPS, SLC5A5, ADGRL2, GRN, GEMIN7, TXNDC5, FYRD1, NCK2, TVP23A, ALDH1B1, LAMC2, RPL7A, ITGAX, BBS1, TAF15, RPS2,
ANXA9, SS18L1, DDX6, AAMP, GTF2A1, SLC27A2, HSPA13, PRRG3, MLIP, ZNF780A, ZNF322, RNASEL, DGKG, CWC27, KIF16B, EBF1, KRT80, KATNB1, CTSL, RBM3, FRS2, RPS15, PYGO1, TPR, FHL2,
LCK, PRMT1, SLC39A11, FAHD2B, ERGIC3, ARPC3, HAP1, DCX, NUDT13, SUN1, GALNT11, SURF4, KLF14, SCN3B, SRP9, RPP40, BUD13, BMP3, ATP8B1, EPM2A, GAA, FAF1, AKR1B1, GPN1, VDAC3,
CFAP410, AP5B1, GNG3, MBLAC2, FAM219B, MCCC2, ULK1, ZNF784, XRCC5, P4HTM, WRNIP1, PDCD4, NECAP1, NCAPG, CDC42SE2, TSHZ3, GNB4, EML6, CENPB, SLC9A9, ANP32CP, HCN1, UCHL1, COMMD4, MAGI1,
DIXDC1, CBX8, FAM120C, NAA10, MYL6, GREB1L, SNX11, TERF2, PTPDC1, CCT2, LYRM9, LRRIQ1, RAG1, SNX12, PECR, PRICKLE2, SLC25A38, PLPP2, HTRA3, ARSB, DPP6, COL5A1, MATN2, SRSF6, MACROD1,
TMEM87B, NEO1, GPN3, MSH3, GPR21, NDST3, TBCC, ARPC1B, APAF1, DPH3P1, ZNF202, EMX2OS, NEUROD6, SAMD8, USF1, LENG8, USP46, PTPRO, ABCB4, TSPAN6, REL, ZFP92, SAMHD1, CHMP1B2P, CYP7B1,
ZNF711, LRRC41, PSMC3, NEK10, MESD, MED22, NFYA, TMEM150A, GARNL3, RRM2B, USB1, PABPN1, SGSM3, SUV39H2, TCTN3, EMX2, REEP6, SYTL2, CD180, DTL, CHKB, H3-5, STMN2, ATXN7L1, SGCB,
SLC66A3, SCG5, PABPC1L2B, RABGAP1, CEP78, OLA1, LRPAP1, TGS1, SLC9B2, TRPV2, SUMF2, TAF4B, PCDHB3, MORF4L2, TEX52, SMOC1, SPATA1, PDK1, MPG, OTUD1, RSRP1, KLHL35, ARL5C, FEN1, FBXO10,
SPCS3, PNMA2, VSTM2A, KLF8, TIMM22, CCDC77, TELO2, ASB7, TCF19, SATB2, PTGS1, MAGEE1, PMS2, RNF43, PCDHB9, ANKRA2, RSF1, NEXMIF, TRIM24, ISLR2, SLC75A1, BTLA, RPA2, PNMA3, EYA1,
PSMD9, ARMCX4, DSP, PGF, ACTR1B, STARD5, TDRD6, EGF, CZIB, H3-3A, RLIM, CHL1, RNF114, FIBIN, SKIDA1, ASH2L, PRPS1, ADAM18, TCTN2, RBM22, CC2D2A, CCL27, SRSF12, NIF3L1, RNF2,
FAHD2A, SGPL1, CD200, GALK1, SRSF11, TNRC6C, DTD1, EMC1, GCDH, PALD1, USP13, TAF1, ATP10D, STXBP5, COL6A1, FOXJ3, CHRNA5, SARAF, SYT5, RPL5, FXYD7, ASB1, PFKL, RECQL4, ABCF2-H2BK1,
FSTL5, POLE4, APRT, MEG3, ATG9B, CCDC9B, THNSL1, SPRN, IFT52, GALNS, ATOX1, STAM2, JADE3, PCDH20, COMMD3, POGLUT3, EDA2R, ZKSCAN1, STX7, FBN1, SLC36A4, DMRTC1, ATL1, NINJ1, ATP9A,
ARMCX5, EIF2AK1, SPACA6, RAB2A, TAF1L, VBP1, PFN2, KDM4A, CFAP65, RUNDC3B, TNMD, CDKN2D, VPS35L, EVC2, TOP3A, DHDDS, UBE2L3, APMAP, EIF4A2, AMDHD2, ALG2, RPIA, LINC01089, RBM11, ZMYM4,
ATL3, XKR7, GABRA5, FOXK1, YIPF6, WDR81, CCT3, INO80E, NUP93, GPD2, VEZT, ZGRF1, UNC13B, ZCCHC12, CHTF18, TCOF1, MEOX2, TBR1, ASAP3, EXOC7, TP53I11, NUP107, SLC18B1, FNBP4, EYA4,
MNAT1, EFCAB6, YDJC, RAD51AP1, ZNF827, PHLPP2, RAB11FIP2, MAGED1, RCOR2, GLIS2, EIF3E, ZNF436, XRN2, ARHGAP6, MAN2B1, YWHAE, ORAI2, URB1, CELF4, COL2A1, PTBP2, SOX8, CNTNAP2, RFC2, GOLGA2,
IL13RA1, PRRC1, ANKMY2, SLC6A15, NOL11, ANP32E, CYBC1, ZNF704, PSME2, ARL6IP5, NHS, CUL7, SLC52A1, SETBP1, SRGAP3, RTL8C, RNPEP, KLHL22, COMMD7, ZFP82, TBPL1, ZNF354C, BEX1, MEIS1, RNF41,
FXYD6, TOGARAM2, SMIM10L1, ACVR2A, WDR91, MAP2K1, COPG2, TSR2, TRPC7

Gene list: Up-regulated Genes In Striatum Of 10 Mon HD Q140 Mice Vs Q20 GSE78274
Study: GSE78274
